Gene list: SLC35F2
Organism: Homo sapiens
Source: Harmonizome dataset CM4AI KOLF21J CRISPRi Gene Perturbation Atlas
Set type: gene perturbation
Association: gene-gene perturbation associations by differential expression of gene A following perturbation of gene B
Measurement: gene expression by RNA-seq
solute carrier family 35, member F2.  (NCBI Entrez Gene Database, 54733)

Increased expression (247):
LIX1, LCA5L, LMNTD1, TFF3, C6orf163, PSTPIP1, IMPG1, S100A14, CTRL, CXCL1, PLK5, ARHGAP20, IRGM, ACTA1, AZU1, IRX3, GABRR3, EXTL1, TPPP2, REELD1, PRSS50, GPR78, ABCC3, EBF2, SMPD3,
TPH1, SLC6A1, SMIM36, NOS2, APOA1, IGFBP7, GJA5, PLIN4, MAGEA4, TRIM10, SPINK6, UPK3A, CEMP1, TMEM212, LIPH, SLC5A1, TMEM151A, NOD2, PSCA, TTLL2, PRSS36, C8orf74, TMEM88, THSD1, KIF2B,
TAS2R19, MPL, HLA-DPA1, DSG3, DCP1A, TMEM100, LMO1, UCP3, C6orf58, LRG1, C19orf67, TNIP3, BSN, TNFRSF8, LCN15, KISS1R, SLCO1B3, SPMAP2L, GPR35, PNLIPRP3, DUSP8, TAF9B, PROZ, C10orf53, MAGIX,
GATA4, WNT9B, STARD6, CLDN14, ROPN1L, STRIT1, SPAAR, MINDY4B, DHFR2, JAML, ODAD1, IRAG2, OR6N1, OTOA, SAPCD1, PGA3, CELA2A, MS4A13, ZBTB16, CLDN5, CCDC17, PCDHB12, CAPN14, IZUMO1, PVRIG,
SZRD1, FAM3D, HBA2, CLIP4, PSAPL1, S100B, CDKN2A, CHTOP, KLRF1, HSPB6, BHLHA9, IL5, DMBX1, CATSPER3, CKM, NSMCE1, ETV2, SPINK9, GAGE10, TNR, KCNS1, CYP2C18, DEFB107B, SMIM23, TIGD3,
RPL3, OAZ3, TDRD10, UBXN10, CTF1, SLC7A4, OR13A1, PDCD1, COL11A2, KRT15, WFIKKN2, C17orf107, NPIPB15, BAIAP3, TP53AIP1, HUS1B, C2CD4B, GLB1L2, DLX3, LY9, DND1, PLCD4, TYR, GPR146, KLHDC1,
HLA-DMB, DKK1, CTXN3, PRR35, PCDHGA4, APBB1IP, LMOD2, EFHD1, CHSY3, CYP26B1, PDK4, EGR3, ZC3H11D, UTS2B, SLC17A6, TRPM5, CD80, LVRN, ADAM29, TAS2R46, TPPP, NWD2, DNAH1, ADRA1B, NRSN1,
SLCO1C1, TGM4, CD84, CLEC2A, PASD1, CD86, MSLN, RNASE1, ARGFX, OIT3, ERMAP, ANG, CRIP2, MARK4, PTPRT, BRME1, DNASE2, WWP1, SLC16A11, PNLIPRP2, STRIP2, PXYLP1, VPS13C, ACTA2, RNF167,
PPP1R18, LSM14A, CNFN, ATP8A1, MTIF2, TNFRSF10B, FAM111A, BBS9, TNFRSF1A, SNAPC5, LRFN1, DCST1, MYL6B, RTN4R, DDAH2, PRR12, UTP25, NECTIN1, THOC6, SYNRG, APP-DT, POU2F1, SLC3A1, RALGAPA2, HERC5,
CNIH3, CACFD1, ATP9B, PSRC1, TGFBRAP1, FHDC1, BCKDK, DDX51, HOMEZ, PALM2AKAP2, POLB, RNF122, SLC16A1, ARL4C, CTDSP2, PPP1R1B, ASPHD2, RECQL5, PLLP, EFEMP1, RHOJ, HSD17B10

Decreased expression (119):
SPC25, NTF3, CDPF1, HINT3, COMMD10, LOC730098, SBK2, ATRX, ZNF283, ZNF157, ZNF562, FAM163B, LIX1L, VPS26A, GAB3, RNASE4, NCOA4, PCSK9, NRG4, IFT52, SLC35F2, SULT1C2, CIRSR, PHYHIPL, CCR9,
SPR, CIART, RAMP3, TP53INP2, NCK1, CCER2, CSNK2A3, KCNIP3, TDRD1, SHCBP1L, MARCHF9, GRAMD1C, LMNTD2, PIRT, RAB36, CCDC194, C1QTNF7, PCDHA5, PLCXD3, MYT1L, ISM2, TRIM17, NOXO1, HSD3B7, SCNN1G,
IQCN, SPDYE2B, NCR1, INCA1, PIH1D2, LCN2, GCOM1, SLC11A1, BEAN1, SCARF1, PCDH17, NMBR, MEIS1, SUN2, TMEM102, EVI2A, CBY3, CLPSL2, MAPK15, LTA4H, HIVEP3, ARL11, DYNC2I1, IGSF23, MCRIP1,
STRAP, KCNJ14, UBQLN1, KCNH5, FRZB, SNCB, HAUS7, MEGF9, CAMK1D, ODAD4, ZNG1C, HSD17B4, ETFA, FCHSD1, ANKRD50, CRYBG1, ELAVL3, SLC8A3, KCNJ3, CMC1, LRPAP1, BNIP2, QARS1, RNF215, TAB3,
H2BC11, SECISBP2L, BBS12, TNNC1, SCUBE3, OBSCN, CARNMT1, THOC7, WDR3, FOXK1, CACNG4, HEXD, NDC80, FSBP, CCNQ, NAMPT, PCSK5, HERC4, ZNF892
